# BRD-K15029638

Organism: Homo sapiens
Source: Harmonizome dataset LINCS L1000 CMAP Chemical Perturbation Consensus Signatures
Set type: small molecule perturbation
Association: gene-small molecule associations by differential expression of gene following small molecule perturbation
Measurement: gene expression by L1000 assay

Increased expression (50):
- XIC (X chromosome inactivation center)
- TRMT44 (tRNA methyltransferase 44 homolog)
- GP6 (glycoprotein VI platelet)
- TCL1A (TCL1 family AKT coactivator A)
- GARNL3 (GTPase activating Rap/RanGAP domain like 3)
- VPREB3 (V-set pre-B cell surrogate light chain 3)
- SCAF4 (SR-related CTD associated factor 4)
- TMPRSS15 (transmembrane serine protease 15)
- SIGLEC6 (sialic acid binding Ig like lectin 6)
- BZW2 (basic leucine zipper and W2 domains 2)
- VAV1 (vav guanine nucleotide exchange factor 1)
- KIAA1549L (KIAA1549 like)
- GNAI1 (G protein subunit alpha i1)
- H2BC17 (H2B clustered histone 17)
- PSMD9 (proteasome 26S subunit, non-ATPase 9)
- ARPP19 (cAMP regulated phosphoprotein 19)
- LIN7B (lin-7 cell polarity scaffold B)
- RALB (RAS like proto-oncogene B)
- NMT1 (N-myristoyltransferase 1)
- ACOXL (acyl-CoA oxidase like)
- TNP2 (transition protein 2)
- GKN1 (gastrokine 1)
- SH2B3 (SH2B adaptor protein 3)
- CD72 (CD72 molecule)
- TSEN34 (tRNA splicing endonuclease subunit 34)
- CLCA2 (chloride channel accessory 2)
- SLC35F5 (solute carrier family 35 member F5)
- CLINT1 (clathrin interactor 1)
- FAM168B (family with sequence similarity 168 member B)
- DUSP3 (dual specificity phosphatase 3)
- CHML (CHM like Rab escort protein)
- NPVF (neuropeptide VF precursor)
- KCNK7 (potassium two pore domain channel subfamily K member 7)
- MAGEA11 (MAGE family member A11)
- RUBCNL (rubicon like autophagy enhancer)
- PCDH11X (protocadherin 11 X-linked)
- POU2F3 (POU class 2 homeobox 3)
- PHACTR1 (phosphatase and actin regulator 1)
- HACD1 (3-hydroxyacyl-CoA dehydratase 1)
- MS4A2 (membrane spanning 4-domains A2)
- SPR (sepiapterin reductase)
- GNG12 (G protein subunit gamma 12)
- SPATA31F2P (SPATA31 subfamily F member 2, pseudogene)
- NADK (NAD kinase)
- HELZ (helicase with zinc finger)
- ADGB (androglobin)
- MYO5A (myosin VA)
- MYO7B (myosin VIIB)
- MSX2 (msh homeobox 2)
- JMJD6 (jumonji domain containing 6, arginine demethylase and lysine hydroxylase)

Decreased expression (46):
RPS4Y1 ENOPH1 CDC42 EDAR PRKACG PLSCR3 HSD17B10 PSME2 G3BP2 GTPBP3 AURKC CNOT9 PSMB4 COPB2 ZNF710 FRAS1 PRLR PLA2G7 KIF1A RHBG KCNC3 PCDHGA10 CTSZ FAM13A CTBP1
HTR5A SLC35B1 MKNK1 RAPGEF3 ABCA11P KEL DLG4 ZDHHC8BP GRM6 DYNC2LI1 CAPZA1 TOX3 CLIC1 GSTM4 NMRK1 RPL26 MEF2C NEK3 SLAMF1 EIF4G1 PBX3
